# LJP005 BT20 3H-CYT387-0.04

Organism: Homo sapiens
Source: Enrichr library LINCS L1000 Chem Pert
Set type: genes differentially expressed after treatment with a drug or compound
Resource: https://clue.io/

Up-regulated or higher (8):
ACKR3, AKR1C1, AKR1C2, AKR1C3, APOD, ESR1, MFAP5, SEMA3C

Down-regulated or lower (26):
BGN, CDKN2A, CHI3L1, CSRP2, CYB5A, FST, GNLY, GOLT1B, GZMH, HSPA2, IL7R, INSIG1, LCK, NT5DC2, P4HA1, PAPSS2, PPBP, PTPRC, PTX3, S100A9, SERPINB9, SGK1, TFPI2, TLR4, VCAM1,
ZHX2
